Organism: Homo sapiens
Source: Enrichr library LINCS L1000 Chem Pert
Set type: genes differentially expressed after treatment with a drug or compound
Resource: https://clue.io/

Up-regulated or higher (105):
INVS, FAM234B, DTNA, RNF34, CCDC144A, PPP2R5D, PAX4, AASS, MAIP1, ZRSR2, FAIM, FLJ42627, FOXF1, BHLHE40, MAU2, ZNF783, ARHGAP28, APOE, POLR2E, IDH2, PNLIPRP2, CDHR1, AKR1C2, LOX, OAT,
IL16, ARID5B, CNTN1, PPP6R1, CYLD, DPM2, POU3F2, ACTG1, ATP2B1, CBLL1, ZC3H7B, ZNF787, FBXL12, ZNHIT3, ZNHIT2, ATP11B, LMO4, ADH5, ZWINT, ZNHIT6, ANP32A, DNMT3L, CYP2E1, CFH, ERLIN1,
CEP76, CAPRIN1, APBA1, SGF29, ASMTL, PTK2B, EPN2, UBQLN2, CDC14A, HAVCR1, COL4A3, ZWILCH, ASRGL1, EZH1, KIF15, MIA2, HSD17B11, HCRTR2, CACNG4, ZP2, FOXC2, ADCY2, SMC1A, PDGFRL, COX16,
CPD, GUCY1B2, ADAMTS7, PRKAG2, GRID2, HDAC1, GUCY1B1, GAPDH, FERRY3, PTGES, SPAG7, DCAF10, ZNF79, CACNG5, CCR9, VWA7, IRS4, PKP3, GCFC2, PLS1, OTOF, ZYX, NPM1, CCL25, ADCYAP1,
USP14, AMDHD2, ESR1, PLCE1, CORIN

Down-regulated or lower (131):
ADSS2 FLJ11292 PIN1 LAGE3 DLK2 ZDHHC6 CMA1 CCDC40 ANXA11 TFDP1 BCL6 ADAM3A OXCT1 AFM BBS7 ALDH6A1 FGFR3 ARL6IP1 CACNG2 STAT5B ASMT ASB8 ALAD DFFA CD86
CENPC FLAD1 EGFR SATB1 CNOT4 ACTB PLXND1 GFI1B DRAP1 RETREG1 FOLH1 MOG DPY19L1 SACK1E ADGRE3 COPB2 KYAT3 ST3GAL5 H2AC16 CPNE3 RALA CES3 CDC42 ARL1 CASP10
CAPNS1 POP4 MIF MYL9 CTNNA1 ARHGEF12 GNAS CCT5 DDOST GPATCH3 FBXW4P1 TSPAN3 FXYD3 PTPRC GNPAT HLA-DMA DCAKD SEC61A2 PAFAH1B3 GPR161 FGF18 AHCYL2 TGFBR2 DEGS1 ATP6V1D
CEP97 NIBAN1 LBR TIMM17B BABAM2 CDK16 SNTB2 SRC ASB1 FBN2 GUCY1A2 DBR1 CR2 AMH CAPRIN1 ATP8B4 CENPA LSR ADAM5 CYP1A1 RAB27A C2CD2 IKBKB CDH18 CYP2C9
DYNLL1 DUSP7 EML3 CCDC33 CAPN3 ALDOC AMD1 PGRMC1 PLEKHJ1 CDHR5 CMPK1 ANKHD1 DUSP3 LINC01565 ZC2HC1C CDC16 CD164 P2RY13 GPX7 CACNG1 CDC14A KIFBP EIF4EBP1 CD3G GAS7
CLSTN1 ADCY1 CDC27 PHGDH DAXX CPSF7

Gene list: CPC013 MCF7 24H-BRD-K86761848-10.0
